Organism: Homo sapiens
Source: Harmonizome dataset CMAP Signatures of Differentially Expressed Genes for Small Molecules
Set type: small molecule perturbation
Association: gene-small molecule associations by differential expression of gene following small molecule perturbation
Measurement: gene expression by microarray

Increased expression (100):
ANGPT4, ARTN, ATP6V0A2, BCL6, C1QTNF1, CACNG2, CCDC181, CCDC87, CCL23, CCZ1, CDC14A, CDHR2, CHRNA3, CPEB1, CT55, CTSZ, DCN, DEPP1, DGCR2, DHRS12, DNM3, EMP1, FAM124B, FAM13A, FBXW10B,
FKRP, FLJ22184, FRZB, FUT6, GPR15, GRIA4, GRK4, GRM1, H4C1, HGFAC, HLCS, IGF2-AS, ITGA4, ITM2C, KCNA5, KCNH2, KLHL25, LLGL1, LOXL2, LY86, LY9, MAFB, MAML3, MAOA, MAPK8,
MEF2D, MYL10, NCF2, NPAS3, NPPA, PIM2, PKNOX1, PLA2G1B, PPIL2, PPP1R12B, PRB1, PROX1, PSCA, PSG11, PTPN1, PTPRB, RAMP2, RELN, RNF122, RPS4Y1, RPS6KA6, S100A8, SAMD9, SEC14L2, SERPINB5,
SERPINE1, SHMT1, SLC2A5, SLC35D1, SLC7A8, SMAD6, SNCA, SPINK5, SPTB, SRD5A2, TCP11L1, THAP3, THSD4, TIAL1, TK2, TLE4, TTC38, UTY, VIPR1, XYLB, YPEL1, ZFP64, ZNF155, ZNF442, ZSCAN32

Decreased expression (98):
ABHD17B, ADCY6, ALPK1, ANP32A-IT1, ATP8B2, B3GALT4, BCAS1, BFSP1, C1QTNF3, CEMIP, CEP170B, CGREF1, CHRNA6, CLCN5, CNNM4, DENND5A, DSE, ELSPBP1, ERMAP, FAAH, FAM110B, FARP2, FMOD, GATA4, GRAMD1C,
GUSBP3, HERC3, HOXA4, HOXB2, HOXC8, HSD17B11, IFI35, IGFBP6, KANSL1L, KIR2DS1, LIG4, LIN7A, LINC03124, LOXL3, LTBP2, LZTS3, MATK, MGC12488, NFE2L3, NME5, NOL10, NUDT18, OPA3, PCDHA6, PCDHB3,
PDE12, PER3, PLA2G15, PLCB3, PLEKHB1, PLEKHG6, POLH, POM121, PRMT7, PRPH, PRR4, RAB3IL1, RAD54L2, RAPSN, RFXAP, RHPN1-AS1, RLN1, RPL23AP32, RSPH14, S100A9, SEMA4D, SEMA6D, SENP7, SERPINA5, SLC12A8,
SLC6A14, SLPI, SPAG7, STEAP1, SULT1B1, TAOK1, TICAM1, TMEM158, TMEM209, TMEM242, TMEM254, TMEM53, TRPV6, TSC22D4, TUBG2, TUT1, ZBTB22, ZCCHC24, ZNF16, ZNF324, ZNF516, ZNF573, ZNF711

Set: clobetasol-6095
